Organism: Homo sapiens
Source: Harmonizome dataset LINCS L1000 CMAP CRISPR Knockout Consensus Signatures
Set type: gene perturbation
Association: gene-gene associations by differential expression of gene A following perturbation of gene B
Measurement: gene expression by L1000 assay

Increased expression (250):
TMEM158, EIF1AY, RPS4Y1, KDM5D, FGFR3, COPS7A, ECI2, NRN1, TFPI, SLC5A6, LTF, DLK1, AKAP7, OLFM1, NES, ZBTB18, JCHAIN, SLC6A8, SLC15A2, AK4, FABP7, TNC, PLK1, KLRB1, A2M,
ENO2, SELENOP, CPVL, ACP3, NTS, IL2RB, PRDX2, SUB1, GRB7, CETN2, AKR7A2, FBXO11, NUCKS1, GZMA, NELL2, PRKCA, PBX1, DNAJA3, ABCC4, PRAME, CHN1, THYN1, IL33, NIPSNAP2, GSAP,
NRGN, DCXR, ADAMDEC1, ADAT1, MRTFB, CD2, DEFA5, SAMSN1, GZMK, ID4, BNIP3L, SLC16A1, SLC2A4RG, CD59, TENT5C, PGAP3, IDO1, XPO7, C1orf115, COPS4, ALAS2, CCL5, IKBKE, CCNA2, RPA3,
PRF1, LBR, CADPS2, BEX3, GPR171, TMX1, SORD, CTSK, CST7, NUSAP1, SLC25A37, USP9Y, NPL, TAL1, PDE4B, PRIM1, KIF20A, DIRAS3, ITK, NEK2, SLAMF7, TRIB2, TMEM38B, PCLO, PRKD3,
CTNNA2, KRT15, HAT1, TARP, PTPRZ1, GALNT11, IGFBP1, CDKN1B, ALDH9A1, SCGB1A1, BIRC5, APOC2, CCR7, HNMT, IL17RB, LDB2, GIMAP6, SLC25A15, DUT, IL18RAP, APOBEC3B, MS4A1, NTRK2, TRMT5, DRC9,
DDX3Y, CSPG5, SLC22A4, KLRK1, HEY1, SLC4A1, GABRP, CCNF, TMEM106B, PLAT, OGFOD3, EPB42, SLC37A4, CHI3L2, NPY1R, SNX10, SERPINA1, NUP37, DAXX, TSNAX, NUDT11, HPF1, ZNF226, BCL11B, WFDC1,
XCL1, CD3E, RNASE6, HMMR, HMGN5, SRGN, MAGEA3, APOBEC3G, EFHC2, BNIP3, RLIG1, NCAPD3, CPA3, NXT2, PHC1, RNGTT, FGF13, AQP9, KCNJ2, DEFA6, FECH, CCDC85B, EIF2AK2, SELENBP1, DHTKD1,
SELL, ALDH6A1, ICMT, MAD2L1, PSMA2, CLCN3, CD48, IL27RA, CSGALNACT1, HLA-DOB, HMGB2, GMNN, PLPP3, GNG10, HADHA, DCK, TSPAN7, EPAS1, PHB2, SLC25A11, NUDCD3, CXCL14, TPI1, NSL1, GRIA2,
SCN3A, PLEKHA5, PSIP1, ZNF267, G6PC1, ADRA2A, ZNF204P, PPM1H, MIA3, MAT2B, TMA16, NEIL3, ANKRD46, PAQR3, NDUFB5, OLFM4, NANOG, RACGAP1, HMGN2, NDUFA9, SDHAF3, CBX3, HMBS, SEMA4C, FOXM1,
GIMAP5, AKT3, MLF1, ALG6, GANAB, PAH, CD302, SPARC, CRKL, BTN3A1, PFDN5, PSMD10, ATRAID, B3GNT1, DNASE1L3, HMGN4, PTPN4, DPYD, RPS5, LSM2, FABP1, AZF1, MANEA, SLC25A1, BTN3A2

Decreased expression (250):
HSPA1A, XIC, KLF6, MX1, CCN2, MMP1, CRYAB, SERPINB2, SFRP4, INHBA, KLK11, ISG15, CDKN1A, MAP7, GPRC5A, DHRS2, AKR1C2, CLTB, AOPEP, PLAAT3, IFI27, KLK10, LCN2, SIK1, GAB2,
AMOTL2, PPP1R15A, CEACAM6, HSPB1, SLC31A2, RRS1, ECM1, SLC38A1, CUX1, HSPA6, FN1, HMOX1, THBS2, BMP2, TM4SF1, SLPI, CRIP1, BIK, CD55, PLK2, INPP4B, CXCL8, AKR1C1, G0S2, IFIT1,
TENT5A, NUDT9, LGALS3BP, PIEZO2, NR4A2, HSPB8, SOWAHC, TPD52L1, ZNF706, DYNLL1, CRABP2, TUFT1, MGLL, IRS1, OLFML2A, AREG, IER5, GCNT3, OAS3, CDA, IFIT3, GATA6, ZMAT3, HBEGF, LAMP5,
RAB11FIP1, THBS4, MFAP5, TGM1, AEBP1, CTSZ, SGK1, MYOF, CTSL, ABLIM1, CRK, TIPARP, EIF6, MVP, POLDIP2, TUBA4A, INAVA, RRAGC, PELI1, FHL2, ZBED2, ZNF91, SEMA3B, RHOD, NEAT1,
IFI6, EPHA2, CEACAM5, CA12, FILIP1L, HSPE1, DKK1, MALL, MIR22HG, GSTP1, ANKRD11, PLEKHM1, TAGLN, COL5A2, TTC39A, FLRT3, ELN, MCM2, LRRFIP1, SS18, TMBIM1, MYO1B, JMJD1C, FOSB, LAMC2,
SQSTM1, KMT5B, RAB5IF, GSN, GAS6, OAS1, SOX4, KLF5, KLK5, NFKBIA, DDX3X, CTTN, CALCA, PXDN, MMP3, COMP, DEFB1, NID2, LAMB3, TPPP3, S100P, LOXL1, RTN4, HSPH1, CITED2,
CTSD, PRSS23, NT5C2, IFI44L, BGN, FNDC3B, EMP1, SMAD3, CDV3, C3orf52, JMJD6, FOXD1, MYRF, AHNAK2, DNAJB1, F2RL1, FRMD4B, KLHL24, TNFAIP3, DNAJB2, SMC1A, RFTN1, EGR1, DDX21, GAREM1,
TCP1, PPFIA1, TNIP1, MCL1, COL16A1, IGF1R, MTUS1, NPC1, CD37, CA2, HACD2, KDM6A, INSR, NXN, GADD45A, BLNK, STK38, RRAGD, PLK3, CILP, AHSA1, OSBPL2, ATP8B1, AKAP12, MBNL2,
MAP7D1, RIGI, RABGGTB, MRPL18, BCAR3, SH3BP4, DEPTOR, EZR, EPS8L1, EPS8L2, STAP2, MED13, LTBP2, S100A10, IRF7, FGFBP1, SLC12A2, SPRR2B, LMCD1, TACC2, PTPRE, CEMIP, TAX1BP3, DOCK9, RUNX1,
MBD2, H2BC5, PHACTR2, MYC, SYNJ2, TNNC1, BICD2, CTSV, ABHD2, TGFA, HNRNPAB, PERP, FBXW7, NOTCH1, PMAIP1, KLK7, SMAD7, KLK6, KLK12, GPNMB, MXD4, CD9, GUSBP3, FYN, AKR1B10

Gene list: BTNL9
butyrophilin like 9 (NCBI Entrez Gene Database, 153579)
Link: https://ncbi.nlm.nih.gov/gene/153579
